LJP008 HEPG2 24H-tanespimycin-10
Homo sapiens, Enrichr library LINCS L1000 Chem Pert

Set type: genes differentially expressed after treatment with a drug or compound
Resource: https://clue.io/

Up-regulated or higher (139):
- ABCC4 (ATP binding cassette subfamily C member 4 (PEL blood group))
- ACBD3 (acyl-CoA binding domain containing 3)
- ACP3 (acid phosphatase 3)
- ACSL3 (acyl-CoA synthetase long chain family member 3)
- AIM2 (absent in melanoma 2)
- ALDH1A1 (aldehyde dehydrogenase 1 family member A1)
- ALOX15B (arachidonate 15-lipoxygenase type B)
- AMD1 (adenosylmethionine decarboxylase 1)
- APOD (apolipoprotein D)
- ARL6IP5 (ARF like GTPase 6 interacting protein 5)
- ATP1A1 (ATPase Na+/K+ transporting subunit alpha 1)
- ATP1B1 (ATPase Na+/K+ transporting subunit beta 1)
- ATP2C1 (ATPase secretory pathway Ca2+ transporting 1)
- ATP9A (ATPase phospholipid transporting 9A)
- BAG3 (BAG cochaperone 3)
- BANK1 (B cell scaffold protein with ankyrin repeats 1)
- BBX (BBX high mobility group box domain containing)
- BNIP3L (BCL2 interacting protein 3 like)
- CA4 (carbonic anhydrase 4)
- CCNG2 (cyclin G2)
- CD177 (CD177 molecule)
- CD59 (CD59 molecule (CD59 blood group))
- CDK19 (cyclin dependent kinase 19)
- CDKN1A (cyclin dependent kinase inhibitor 1A)
- CEACAM5 (CEA cell adhesion molecule 5)
- CEACAM7 (CEA cell adhesion molecule 7)
- CFLAR (CASP8 and FADD like apoptosis regulator)
- CLDN8 (claudin 8)
- COL2A1 (collagen type II alpha 1 chain)
- COL4A5 (collagen type IV alpha 5 chain)
- COTL1 (coactosin like F-actin binding protein 1)
- CRABP1 (cellular retinoic acid binding protein 1)
- CSGALNACT1 (chondroitin sulfate N-acetylgalactosaminyltransferase 1)
- CST3 (cystatin C)
- CTSL (cathepsin L)
- CUX1 (cut like homeobox 1)
- CXCL13 (C-X-C motif chemokine ligand 13)
- CXCL5 (C-X-C motif chemokine ligand 5)
- CYP4B1 (cytochrome P450 family 4 subfamily B member 1)
- DHRS7 (dehydrogenase/reductase 7)
- DUSP14 (dual specificity phosphatase 14)
- DUSP22 (dual specificity phosphatase 22)
- EDN3 (endothelin 3)
- ELAPOR1 (endosome-lysosome associated apoptosis and autophagy regulator 1)
- FASTKD5 (FASTK mitochondrial RNA regulator 5)
- FERMT2 (FERM domain containing kindlin 2)
- FNBP1 (formin binding protein 1)
- FOXJ3 (forkhead box J3)
- GLB1L2 (galactosidase beta 1 like 2)
- GLG1 (golgi glycoprotein 1)
- GLUL (glutamate-ammonia ligase)
- GNB5 (G protein subunit beta 5)
- GOLM1 (golgi membrane protein 1)
- GPC3 (glypican 3)
- GREB1 (growth regulating estrogen receptor binding 1)
- GSN (gelsolin)
- HP (haptoglobin)
- HSBP1 (heat shock factor binding protein 1)
- HSPA1A (heat shock protein family A (Hsp70) member 1A)
- HSPA8 (heat shock protein family A (Hsp70) member 8)
- HSPB1 (heat shock protein family B (small) member 1)
- HSPB8 (heat shock protein family B (small) member 8)
- HTATIP2 (HIV-1 Tat interactive protein 2)
- IDS (iduronate 2-sulfatase)
- IFT57 (intraflagellar transport 57)
- IGF1R (insulin like growth factor 1 receptor)
- IGSF1 (immunoglobulin superfamily member 1)
- IL7R (interleukin 7 receptor)
- IST1 (IST1 factor associated with ESCRT-III)
- JARID2 (jumonji and AT-rich interaction domain containing 2)
- KLHL24 (kelch like family member 24)
- KRT15 (keratin 15)
- LBH (LBH regulator of Wnt signaling pathway)
- LEPROT (leptin receptor overlapping transcript)
- LIMS1 (LIM zinc finger domain containing 1)
- MAPKAPK2 (MAPK activated protein kinase 2)
- MKNK2 (MAPK interacting serine/threonine kinase 2)
- MKRN1 (makorin ring finger protein 1)
- MMP7 (matrix metallopeptidase 7)
- MPZL1 (myelin protein zero like 1)
- MXD4 (MAX dimerization protein 4)
- MYO10 (myosin X)
- NAP1L1 (nucleosome assembly protein 1 like 1)
- NCOA3 (nuclear receptor coactivator 3)
- NDRG1 (N-myc downstream regulated 1)
- NEFH (neurofilament heavy chain)
- NFATC3 (nuclear factor of activated T cells 3)
- NR3C1 (nuclear receptor subfamily 3 group C member 1)
- P4HA2 (prolyl 4-hydroxylase subunit alpha 2)
- PACSIN2 (protein kinase C and casein kinase substrate in neurons 2)
- PAPOLA (poly(A) polymerase alpha)
- PAX5 (paired box 5)
- PDCD4 (programmed cell death 4)
- PDIA3 (protein disulfide isomerase family A member 3)
- PI3 (peptidase inhibitor 3)
- PLA1A (phospholipase A1 member A)
- POLR1D (RNA polymerase I and III subunit D)
- PRDX6 (peroxiredoxin 6)
- PUM1 (pumilio RNA binding family member 1)
- RAB11FIP1 (RAB11 family interacting protein 1)
- RAB4A (RAB4A, member RAS oncogene family)
- RABEP2 (rabaptin, RAB GTPase binding effector protein 2)
- RABGAP1L (RAB GTPase activating protein 1 like)
- RDH11 (retinol dehydrogenase 11)
- RGS10 (regulator of G protein signaling 10)
- RNF114 (ring finger protein 114)
- RYBP (RING1 and YY1 binding protein)
- SARAF (store-operated calcium entry associated regulatory factor)
- SCGB1A1 (secretoglobin family 1A member 1)
- SCPEP1 (serine carboxypeptidase 1)
- SERPINA3 (serpin family A member 3)
- SFN (stratifin)
- SFPQ (splicing factor proline and glutamine rich)
- SFTPC (surfactant protein C)
- SFTPD (surfactant protein D)
- SGK1 (serum/glucocorticoid regulated kinase 1)
- SLC12A2 (solute carrier family 12 member 2)
- SLC26A2 (solute carrier family 26 member 2)
- SLC35A3 (solute carrier family 35 member A3)
- SMS (spermine synthase)
- SPOCK1 (SPARC (osteonectin), cwcv and kazal like domains proteoglycan 1)
- STK39 (serine/threonine kinase 39)
- STOM (stomatin)
- TARP (TCR gamma alternate reading frame protein)
- TAX1BP1 (Tax1 binding protein 1)
- TBC1D4 (TBC1 domain family member 4)
- THUMPD1 (THUMP domain 1 NAT10 acetyltransferase adaptor)
- TM9SF2 (transmembrane 9 superfamily member 2)
- TMPRSS2 (transmembrane serine protease 2)
- TSPYL4 (TSPY like 4)
- TSPYL5 (TSPY like 5)
- TXNIP (thioredoxin interacting protein)
- UBXN7 (UBX domain protein 7)
- USP12 (ubiquitin specific peptidase 12)
- USP3 (ubiquitin specific peptidase 3)
- USP47 (ubiquitin specific peptidase 47)
- USP7 (ubiquitin specific peptidase 7)
- WFDC2 (WAP four-disulfide core domain 2)
- YPEL5 (yippee like 5)

Down-regulated or lower (138):
ACADM ADIRF AHNAK2 ALG6 ALOX5 AMDHD2 ANXA10 ANXA4 ARHGDIA ARHGDIB ASPH BAZ1A BIRC5 C11ORF48 CAPRIN2 CCDC86 CCND2 CD24 CDK4 CDKN3 CEP55 CHST2 CISD1 CLEC7A COA4
COL11A1 COL1A2 COL3A1 CX3CR1 CXCL12 CYREN DDX21 DESI1 DHFR DHRS2 DUSP6 EIF5 EREG FAM216A FANCG FEZ1 FTSJ1 GALE GAP43 GART GATM GFAP GINS1 GJA1 GRWD1
GUCY1B1 HAL HOPX ICAM2 ID1 IER3 IFRD2 INAVA ITGB1BP1 KCNJ15 KCNMA1 KCTD12 KRCC1 KRT19 LMO4 LUM MAN1A1 MEA1 MPZL2 MRPL12 MRPL24 MRPL57 MRPS16 MS4A6A MSRB1
MXRA5 MYRF NDUFAF3 NREP NT5E OIP5 PCMT1 PDGFRA PEG3 PFKP PHLDA1 PLAAT3 PLAU PLGRKT PMS1 PNP POLE2 POLR1G POLR2L POP5 PPP1R14B PPP2R3C PPP3CB PREB PTPRE
PXMP2 RAMP1 RNF128 RPRD1A RXYLT1 SCRG1 SIGMAR1 SLC16A3 SLC25A11 SMAD1 SPART SPTSSA SRM SRSF6 SRSF7 STRA13 TAGLN2 TCFL5 TEX30 TFPI2 THBS1 THBS2 THTPA THY1 TIMM8B
TKTL1 TLCD3A TM4SF4 TMEM158 TMEM223 TMOD1 TNFRSF12A TYMP UBE3C VCAN VEGFA ZNF593 ZWINT
